Organism: Homo sapiens
Source: Harmonizome dataset Carcinogenome Chemical Perturbation Carcinogenicity Signatures
Set type: small molecule perturbation
Association: gene-small molecule perturbation associations by differential expression of gene following small molecule perturbation
Measurement: gene expression by L1000 assay

Increased expression (15):
- ANO1 (anoctamin 1)
- NFATC4 (nuclear factor of activated T cells 4)
- ST3GAL5 (ST3 beta-galactoside alpha-2,3-sialyltransferase 5)
- BACE2 (beta-secretase 2)
- P4HTM (prolyl 4-hydroxylase, transmembrane)
- ABCC5 (ATP binding cassette subfamily C member 5)
- MLLT11 (MLLT11 transcription factor 7 cofactor)
- GSTZ1 (glutathione S-transferase zeta 1)
- EPHA3 (EPH receptor A3)
- SSBP2 (single stranded DNA binding protein 2)
- CYCS (cytochrome c, somatic)
- DIPK1A (divergent protein kinase domain 1A)
- PTK2 (protein tyrosine kinase 2)
- PROS1 (protein S)
- HLA-DMA (major histocompatibility complex, class II, DM alpha)

Decreased expression (25):
- LDHD (lactate dehydrogenase D)
- CCNB2 (cyclin B2)
- DNM1L (dynamin 1L)
- NISCH (nischarin)
- UGDH (UDP-glucose 6-dehydrogenase)
- TARBP1 (tRNA guanosine 2 -O-methyltransferase TARBP1)
- ST6GALNAC2 (ST6 N-acetylgalactosaminide alpha-2,6-sialyltransferase 2)
- GTPBP8 (GTP binding protein 8)
- ADI1 (acireductone dioxygenase 1)
- PPP2R5E (protein phosphatase 2 regulatory subunit B'epsilon)
- CNDP2 (carnosine dipeptidase 2)
- IARS2 (isoleucyl-tRNA synthetase 2, mitochondrial)
- CCDC86 (coiled-coil domain containing 86)
- SLC7A5 (solute carrier family 7 member 5)
- SLC25A13 (solute carrier family 25 member 13)
- TRIB3 (tribbles pseudokinase 3)
- TNIP1 (TNFAIP3 interacting protein 1)
- RGS2 (regulator of G protein signaling 2)
- WASHC4 (WASH complex subunit 4)
- LRPAP1 (LDL receptor related protein associated protein 1)
- DHRS7 (dehydrogenase/reductase 7)
- RFC2 (replication factor C subunit 2)
- FGFR4 (fibroblast growth factor receptor 4)
- EIF5 (eukaryotic translation initiation factor 5)
- CCNB1 (cyclin B1)

Gene list: CRCGN013_HEPG2_24H:C18
toluene diisocyanate 1.28 um perturbation at 24 h in HEPG2 (Carcinogenome)
